Gene set: Mycophenolic Acid
Species: Homo sapiens
Database: Enrichr library Proteomics Drug Atlas 2023
Set type: proteins whose abundance changes after treatment with a compound
Resource: https://www.nature.com/articles/s41587-022-01539-0

Up-regulated or higher (145):
- ABCB6 (ATP binding cassette subfamily B member 6 (LAN blood group))
- ACYP1 (acylphosphatase 1)
- ADGRG1 (adhesion G protein-coupled receptor G1)
- ALPK3 (alpha kinase 3)
- ALS2CL (ALS2 C-terminal like)
- ANGPTL4 (angiopoietin like 4)
- ANLN (anillin, actin binding protein)
- APOBEC3B (apolipoprotein B mRNA editing enzyme catalytic subunit 3B)
- APOBEC3C (apolipoprotein B mRNA editing enzyme catalytic subunit 3C)
- APOBEC3D (apolipoprotein B mRNA editing enzyme catalytic subunit 3D)
- APOL2 (apolipoprotein L2)
- ARG2 (arginase 2)
- ATF3 (activating transcription factor 3)
- ATP23 (ATP23 metallopeptidase and ATP synthase assembly factor homolog)
- B3GNT3 (UDP-GlcNAc:betaGal beta-1,3-N-acetylglucosaminyltransferase 3)
- BRD10 (bromodomain containing 10)
- CA2 (carbonic anhydrase 2)
- CCN1 (cellular communication network factor 1)
- CCN2 (cellular communication network factor 2)
- CCNA1 (cyclin A1)
- CCNA2 (cyclin A2)
- CCNDBP1 (cyclin D1 binding protein 1)
- CCNE1 (cyclin E1)
- CDC42BPG (CDC42 binding protein kinase gamma)
- CDCA3 (cell division cycle associated 3)
- CDCA5 (cell division cycle associated 5)
- CDKN1A (cyclin dependent kinase inhibitor 1A)
- CES2 (carboxylesterase 2)
- CKAP2 (cytoskeleton associated protein 2)
- CKAP2L (cytoskeleton associated protein 2L)
- CLSPN (claspin)
- CLSTN3 (calsyntenin 3)
- CLU (clusterin)
- CMBL (carboxymethylenebutenolidase homolog)
- COQ8A (coenzyme Q8A)
- CPA4 (carboxypeptidase A4)
- CRISPLD2 (cysteine rich secretory protein LCCL domain containing 2)
- CRLF1 (cytokine receptor like factor 1)
- CRYBG2 (crystallin beta-gamma domain containing 2)
- CSRP2 (cysteine and glycine rich protein 2)
- CYP1A1 (cytochrome P450 family 1 subfamily A member 1)
- DDB2 (damage specific DNA binding protein 2)
- DENND3 (DENN domain containing 3)
- DGKA (diacylglycerol kinase alpha)
- DHRS2 (dehydrogenase/reductase 2)
- DUSP22 (dual specificity phosphatase 22)
- E2F7 (E2F transcription factor 7)
- ELL3 (elongation factor for RNA polymerase II 3)
- ENC1 (ectodermal-neural cortex 1)
- EPM2AIP1 (EPM2A interacting protein 1)
- EPN3 (epsin 3)
- EPS8L2 (EPS8 signaling adaptor L2)
- ESAM (endothelial cell adhesion molecule)
- ESCO2 (establishment of sister chromatid cohesion N-acetyltransferase 2)
- FAS (Fas cell surface death receptor)
- FDXR (ferredoxin reductase)
- FHL2 (four and a half LIM domains 2)
- FLNC (filamin C)
- FOXM1 (forkhead box M1)
- GALNT5 (polypeptide N-acetylgalactosaminyltransferase 5)
- GGT1 (gamma-glutamyltransferase 1)
- GRAMD2B (GRAM domain containing 2B)
- GTSE1 (G2 and S-phase expressed 1)
- ICAM1 (intercellular adhesion molecule 1)
- IER5 (immediate early response 5)
- IGFBP6 (insulin like growth factor binding protein 6)
- IKBIP (IKBKB interacting protein)
- INCENP (inner centromere protein)
- ISG15 (ISG15 ubiquitin like modifier)
- ISYNA1 (inositol-3-phosphate synthase 1)
- JUN (Jun proto-oncogene, AP-1 transcription factor subunit)
- KANK3 (KN motif and ankyrin repeat domains 3)
- KIAA0513 (KIAA0513)
- LAMA3 (laminin subunit alpha 3)
- LAMB2 (laminin subunit beta 2)
- LAMB3 (laminin subunit beta 3)
- LAMC2 (laminin subunit gamma 2)
- LMO7 (LIM domain 7)
- LTBP3 (latent transforming growth factor beta binding protein 3)
- LZTS1 (leucine zipper tumor suppressor 1)
- MACC1 (MET transcriptional regulator MACC1)
- MAFF (MAF bZIP transcription factor F)
- MDM2 (MDM2 proto-oncogene)
- MFGE8 (milk fat globule EGF and factor V/VIII domain containing)
- MIMS2 (mitochondrial inner membrane structural 2)
- MPZL2 (myelin protein zero like 2)
- NEU1 (neuraminidase 1)
- NIPSNAP3A (nipsnap homolog 3A)
- NLRX1 (NLR family member X1)
- NOTCH3 (notch receptor 3)
- PCLAF (PCNA clamp associated factor)
- PDCD4 (programmed cell death 4)
- PDLIM3 (PDZ and LIM domain 3)
- PHLDB3 (pleckstrin homology like domain family B member 3)
- PHYH (phytanoyl-CoA 2-hydroxylase)
- PIMREG (PICALM interacting mitotic regulator)
- PLEKHA2 (pleckstrin homology domain containing A2)
- PML (PML nuclear body scaffold)
- POLH (DNA polymerase eta)
- PPM1D (protein phosphatase, Mg2+/Mn2+ dependent 1D)
- PRDM11 (PR/SET domain 11)
- PSMB10 (proteasome 20S subunit beta 10)
- PSTPIP2 (proline-serine-threonine phosphatase interacting protein 2)
- PTPRU (protein tyrosine phosphatase receptor type U)
- RAET1G (retinoic acid early transcript 1G)
- RASAL1 (RAS protein activator like 1)
- RHOD (ras homolog family member D)
- RIN1 (Ras and Rab interactor 1)
- RINL (Ras and Rab interactor like)
- RRM2 (ribonucleotide reductase regulatory subunit M2)
- RRM2B (ribonucleotide reductase regulatory TP53 inducible subunit M2B)
- RRN3 (RNA polymerase I transcription factor RRN3)
- SDC4 (syndecan 4)
- SEMA3C (semaphorin 3C)
- SERPINB1 (serpin family B member 1)
- SERPINB5 (serpin family B member 5)
- SERPINE1 (serpin family E member 1)
- SFN (stratifin)
- SGO1 (shugoshin 1)
- SHFL (shiftless antiviral inhibitor of ribosomal frameshifting)
- SKP2 (S-phase kinase associated protein 2)
- SLC12A4 (solute carrier family 12 member 4)
- SLC16A6 (solute carrier family 16 member 6)
- SLC25A4 (solute carrier family 25 member 4)
- SLC27A3 (solute carrier family 27 member 3)
- SLC44A2 (solute carrier family 44 member 2 (CTL2 blood group))
- SMTN (smoothelin)
- SULF2 (sulfatase 2)
- SYBU (syntabulin)
- SYK (spleen associated tyrosine kinase)
- SYTL1 (synaptotagmin like 1)
- SYTL3 (synaptotagmin like 3)
- TAP1 (transporter 1, ATP binding cassette subfamily B member)
- TCEA3 (transcription elongation factor A3)
- TGM2 (transglutaminase 2)
- TK1 (thymidine kinase 1)
- TP53 (tumor protein p53)
- TP53I11 (tumor protein p53 inducible protein 11)
- TP53I3 (tumor protein p53 inducible protein 3)
- TPX2 (TPX2 microtubule nucleation factor)
- TREX1 (three prime repair exonuclease 1)
- TRIAP1 (TP53 regulated inhibitor of apoptosis 1)
- TROAP (trophinin associated protein)
- ZFYVE1 (zinc finger FYVE-type containing 1)
- ZNF503 (zinc finger protein 503)

Down-regulated or lower (146):
- NOL6 (nucleolar protein 6)
- SAPCD2 (suppressor APC domain containing 2)
- DNTTIP2 (deoxynucleotidyltransferase terminal interacting protein 2)
- SKI (SKI proto-oncogene)
- RPUSD1 (RNA pseudouridine synthase domain containing 1)
- ID1 (inhibitor of DNA binding 1)
- MAF1 (MAF1 negative regulator of RNA polymerase III)
- NOP53 (NOP53 ribosome biogenesis factor)
- RRP7A (ribosomal RNA processing 7 homolog A)
- BAIAP2 (BAR/IMD domain containing adaptor protein 2)
- TIGD5 (tigger transposable element derived 5)
- ERICH5 (glutamate rich 5)
- ISG20L2 (interferon stimulated exonuclease gene 20 like 2)
- BMS1 (BMS1 ribosome biogenesis factor)
- UTP23 (UTP23 small subunit processome component)
- TPRN (taperin)
- GAS6 (growth arrest specific 6)
- RNF166 (ring finger protein 166)
- LTBR (lymphotoxin beta receptor)
- DDX54 (DEAD-box helicase 54)
- GLI4 (GLI family zinc finger 4)
- RHEB (Ras homolog, mTORC1 binding)
- TNFRSF12A (TNF receptor superfamily member 12A)
- HMGCS1 (3-hydroxy-3-methylglutaryl-CoA synthase 1)
- RXRG (retinoid X receptor gamma)
- DCAF13 (DDB1 and CUL4 associated factor 13)
- TPGS1 (tubulin polyglutamylase complex subunit 1)
- BYSL (bystin like)
- NKIRAS1 (NFKB inhibitor interacting Ras like 1)
- GTPBP6 (GTP binding protein 6)
- CHAF1A (chromatin assembly factor 1 subunit A)
- AMD1 (adenosylmethionine decarboxylase 1)
- TNFRSF6B (TNF receptor superfamily member 6b)
- UTP6 (UTP6 small subunit processome component)
- HDAC5 (histone deacetylase 5)
- RBM19 (RNA binding motif protein 19)
- HMGCR (3-hydroxy-3-methylglutaryl-CoA reductase)
- DHX37 (DEAH-box helicase 37)
- LLPH (LLP homolog, long-term synaptic facilitation factor)
- SLC19A1 (solute carrier family 19 member 1)
- UTP14A (UTP14A small subunit processome component)
- SQLE (squalene epoxidase)
- ZNF316 (zinc finger protein 316)
- PRKAR1B (protein kinase cAMP-dependent type I regulatory subunit beta)
- MTG2 (mitochondrial ribosome associated GTPase 2)
- GNL2 (G protein nucleolar 2)
- RPS19BP1 (ribosomal protein S19 binding protein 1)
- TMEM129 (transmembrane protein 129, E3 ubiquitin ligase)
- EREG (epiregulin)
- GIN1 (gypsy retrotransposon integrase 1)
- KDM4B (lysine demethylase 4B)
- NIFK (nucleolar protein interacting with the FHA domain of MKI67)
- METRNL (meteorin like, glial cell differentiation regulator)
- NECTIN3 (nectin cell adhesion molecule 3)
- CSPG4 (chondroitin sulfate proteoglycan 4)
- SURF6 (surfeit 6)
- RBM34 (RNA binding motif protein 34)
- ARFRP1 (ARF related protein 1)
- SCD (stearoyl-CoA desaturase)
- SPOUT1 (SPOUT domain containing methyltransferase 1)
- ARHGAP39 (Rho GTPase activating protein 39)
- RPF1 (ribosome production factor 1 homolog)
- DDX56 (DEAD-box helicase 56)
- RBM28 (RNA binding motif protein 28)
- UCKL1 (uridine-cytidine kinase 1 like 1)
- CCDC170 (coiled-coil domain containing 170)
- MTMR4 (myotubularin related protein 4)
- AP5B1 (adaptor related protein complex 5 subunit beta 1)
- NOC4L (nucleolar complex associated 4 homolog)
- PWWP3A (PWWP domain containing 3A, DNA repair factor)
- KMT5A (lysine methyltransferase 5A)
- SOX4 (SRY-box transcription factor 4)
- RCL1 (RNA terminal phosphate cyclase like 1)
- ZNF189 (zinc finger protein 189)
- ZNF142 (zinc finger protein 142)
- CDT1 (chromatin licensing and DNA replication factor 1)
- ZNF580 (zinc finger protein 580)
- MMP15 (matrix metallopeptidase 15)
- UTP20 (UTP20 small subunit processome component)
- SRFBP1 (serum response factor binding protein 1)
- ZC3H3 (zinc finger CCCH-type containing 3)
- RPF2 (ribosome production factor 2 homolog)
- RIOK3 (RIO kinase 3)
- DDX27 (DEAD-box helicase 27)
- RTN4R (reticulon 4 receptor)
- RAB28 (RAB28, member RAS oncogene family)
- RAB20 (RAB20, member RAS oncogene family)
- SREBF1 (sterol regulatory element binding transcription factor 1)
- RRP12 (ribosomal RNA processing 12 homolog)
- NSA2 (NSA2 ribosome biogenesis factor)
- LTV1 (LTV1 ribosome biogenesis factor)
- PNO1 (partner of NOB1 homolog)
- H1-2 (H1.2 linker histone, cluster member)
- KCTD5 (potassium channel tetramerization domain containing 5)
- CAMKMT (calmodulin-lysine N-methyltransferase)
- TSR3 (TSR3 ribosome maturation factor)
- WDR74 (WD repeat domain 74)
- WDR46 (WD repeat domain 46)
- H1-3 (H1.3 linker histone, cluster member)
- NOL7 (nucleolar protein 7)
- UTP18 (UTP18 small subunit processome component)
- EDF1 (endothelial differentiation related factor 1)
- HDAC4 (histone deacetylase 4)
- SLC38A2 (solute carrier family 38 member 2)
- CMIP (c-Maf inducing protein)
- STC2 (stanniocalcin 2)
- ARL5B (ARF like GTPase 5B)
- PUM3 (pumilio RNA binding family member 3)
- ORC1 (origin recognition complex subunit 1)
- PDCD11 (programmed cell death 11)
- CHCHD4 (coiled-coil-helix-coiled-coil-helix domain containing 4)
- NOP16 (NOP16 nucleolar protein)
- EBNA1BP2 (EBNA1 binding protein 2)
- CCDC137 (coiled-coil domain containing 137)
- GNL3 (G protein nucleolar 3)
- SLC7A11 (solute carrier family 7 member 11)
- LMO4 (LIM domain only 4)
- CCDC59 (coiled-coil domain containing 59)
- GTPBP4 (GTP binding protein 4)
- FBXL16 (F-box and leucine rich repeat protein 16)
- RSL1D1 (ribosomal L1 domain containing 1)
- DDX49 (DEAD-box helicase 49)
- ZCCHC9 (zinc finger CCHC-type containing 9)
- RXRA (retinoid X receptor alpha)
- FCF1 (FCF1 rRNA-processing protein)
- RPL7L1 (ribosomal protein L7 like 1)
- PSRC1 (proline and serine rich coiled-coil 1)
- DDX52 (DExD-box helicase 52)
- RAB38 (RAB38, member RAS oncogene family)
- ISCA2 (iron-sulfur cluster assembly 2)
- DDX24 (DEAD-box helicase 24)
- MCRIP2 (MAPK regulated corepressor interacting protein 2)
- AXIN1 (axin 1)
- RIOK2 (RIO kinase 2)
- DIRAS1 (DIRAS family GTPase 1)
- NOP14 (NOP14 nucleolar protein)
- G2E3 (G2/M-phase specific E3 ubiquitin protein ligase)
- MYBBP1A (MYB binding protein 1a)
- TCF25 (TCF25 ribosome quality control complex subunit)
- UVSSA (UV stimulated scaffold protein A)
- UTP11 (UTP11 small subunit processome component)
- RRP36 (ribosomal RNA processing 36)
- ARL1 (ARF like GTPase 1)
- FAM117B (family with sequence similarity 117 member B)
- PRR5 (proline rich 5)
- BRIX1 (biogenesis of ribosomes BRX1)
